Set: CPC011 VCAP 24H-(-)-cotinine-10.0
Species: Homo sapiens
Database: Enrichr library LINCS L1000 Chem Pert
Set type: genes differentially expressed after treatment with a drug or compound
Resource: https://clue.io/

Up-regulated or higher (97):
- AIRIM (AFG2 interacting ribosome maturation factor)
- EED (embryonic ectoderm development)
- JPT2 (Jupiter microtubule associated homolog 2)
- ADCY9 (adenylate cyclase 9)
- ATF7IP (activating transcription factor 7 interacting protein)
- MTCL1 (microtubule crosslinking factor 1)
- PROS1 (protein S)
- EPOR (erythropoietin receptor)
- ME2 (malic enzyme 2)
- KLF9 (KLF transcription factor 9)
- RBCK1 (RANBP2-type and C3HC4-type zinc finger containing 1)
- MNAT1 (MNAT1 component of CDK activating kinase)
- LSM14A (LSM14A mRNA processing body assembly factor)
- CAPN6 (calpain 6)
- DIO3 (iodothyronine deiodinase 3)
- IL17RC (interleukin 17 receptor C)
- C6orf47 (chromosome 6 open reading frame 47)
- CHEK1 (checkpoint kinase 1)
- CDKN2A (cyclin dependent kinase inhibitor 2A)
- CHRM5 (cholinergic receptor muscarinic 5)
- GRM4 (glutamate metabotropic receptor 4)
- PAX8 (paired box 8)
- ACSBG1 (acyl-CoA synthetase bubblegum family member 1)
- GFAP (glial fibrillary acidic protein)
- BRD3OS (BRD3 opposite strand)
- GP2 (glycoprotein 2)
- AP2S1 (adaptor related protein complex 2 subunit sigma 1)
- DUT (deoxyuridine triphosphatase)
- ADD3 (adducin 3)
- ADRA2A (adrenoceptor alpha 2A)
- SOS2 (SOS Ras/Rho guanine nucleotide exchange factor 2)
- VAT1 (vesicle amine transport 1)
- P2RY14 (purinergic receptor P2Y14)
- AMDHD2 (amidohydrolase domain containing 2)
- P2RY2 (purinergic receptor P2Y2)
- ACKR4 (atypical chemokine receptor 4)
- ATXN2L (ataxin 2 like)
- NPRL3 (NPR3 like, GATOR1 complex subunit)
- HTR5A (5-hydroxytryptamine receptor 5A)
- CCR1 (C-C motif chemokine receptor 1)
- EDEM3 (ER degradation enhancing alpha-mannosidase like protein 3)
- ITGA7 (integrin subunit alpha 7)
- SIRT3 (sirtuin 3)
- ATP2A2 (ATPase sarcoplasmic/endoplasmic reticulum Ca2+ transporting 2)
- CCDC144A (coiled-coil domain containing 144A)
- PSMB5 (proteasome 20S subunit beta 5)
- ERG (ETS transcription factor ERG)
- CNKSR1 (connector enhancer of kinase suppressor of Ras 1)
- ACTL7A (actin like 7A)
- DYNLL1 (dynein light chain LC8-type 1)
- CHN2 (chimerin 2)
- TM4SF1 (transmembrane 4 L six family member 1)
- DMWD (DM1 locus, WD repeat containing)
- CDK8 (cyclin dependent kinase 8)
- CLDN15 (claudin 15)
- HLF (HLF transcription factor, PAR bZIP family member)
- APOE (apolipoprotein E)
- CYP51A1 (cytochrome P450 family 51 subfamily A member 1)
- RASGRF1 (Ras protein specific guanine nucleotide releasing factor 1)
- ARIH1 (ariadne RBR E3 ubiquitin protein ligase 1)
- ARHGAP35 (Rho GTPase activating protein 35)
- CYP2R1 (cytochrome P450 family 2 subfamily R member 1)
- CLCNKB (chloride voltage-gated channel Kb)
- ITCH (itchy E3 ubiquitin protein ligase)
- GPR161 (G protein-coupled receptor 161)
- UBAP2L (ubiquitin associated protein 2 like)
- TRAPPC6A (trafficking protein particle complex subunit 6A)
- BAIAP2 (BAR/IMD domain containing adaptor protein 2)
- GDF10 (growth differentiation factor 10)
- MARS1 (methionyl-tRNA synthetase 1)
- PLS1 (plastin 1)
- OR1D2 (olfactory receptor family 1 subfamily D member 2)
- DOCK6 (dedicator of cytokinesis 6)
- C1orf35 (chromosome 1 open reading frame 35)
- PIGF (phosphatidylinositol glycan anchor biosynthesis class F)
- FLNA (filamin A)
- PTPN2 (protein tyrosine phosphatase non-receptor type 2)
- IDH3A (isocitrate dehydrogenase (NAD(+)) 3 catalytic subunit alpha)
- EZH1 (enhancer of zeste 1 polycomb repressive complex 2 subunit)
- MRM1 (mitochondrial rRNA methyltransferase 1)
- PKP3 (plakophilin 3)
- GCAT (glycine C-acetyltransferase)
- HCRTR2 (hypocretin receptor 2)
- CEBPD (CCAAT enhancer binding protein delta)
- IGHM (immunoglobulin heavy constant mu)
- PRDX3 (peroxiredoxin 3)
- NEU2 (neuraminidase 2)
- ALOX5AP (arachidonate 5-lipoxygenase activating protein)
- ADH5 (alcohol dehydrogenase 5 (class III), chi polypeptide)
- CAPZB (capping actin protein of muscle Z-line subunit beta)
- HEXA (hexosaminidase subunit alpha)
- BMP10 (bone morphogenetic protein 10)
- ARHGEF3 (Rho guanine nucleotide exchange factor 3)
- APBA1 (amyloid beta precursor protein binding family A member 1)
- SLC14A2 (solute carrier family 14 member 2)
- GRB10 (growth factor receptor bound protein 10)
- REX1BD (required for excision 1-B domain containing)

Down-regulated or lower (123):
FAXDC2, ATP6V1D, NELFB, CRYZ, KIAA0319L, ADRB2, RPL39L, TIMM17B, TADA3, AKT1, EED, LSR, SPTAN1, AMZ2, KIFBP, ARL1, CHKA, APRT, OXCT1, CAPN2, CNOT4, CTTN, TGFBR2, AMH, ELP1,
NHLRC2, TSLIG2, GTPBP4, HGF, UBE3B, BCL6, AGAP2, DKC1, ATP5MJ, MACF1, GATA2, ACTN4, COA1, BLOC1S1, C2CD2, COASY, CPLANE1, ATG2B, COBLL1, ADCY1, RXYLT1, FOLH1, ATG4B, ARMCX5, IARS2,
C19orf53, PTPRK, BCAP29, DOCK5, ZMYM2, LINC00652, PLEKHH3, FOLR3, CETN3, SNCA, ABHD2, CASP7, CD86, HAUS6, DBT, TCEA2, CHST3, STAT5B, BAD, AGGF1, CIAO3, CD47, DCAKD, TPD52L2, EPHA4,
ADI1, GABRG2, PIP4K2B, MAPRE3, HNRNPC, CNTLN, SHB, DEGS1, ZNF862, GRK3, CDKN2D, ARMC8, SASH3, ADGRE3, GK, DLGAP1, SMNDC1, ANKRD34C, PLXNB2, PSMG1, HPGDS, PSME2, PTPRA, FERMT2, TRAPPC13,
CRK, HLA-DPA1, ARF1, CHIC2, RBM6, GUCY1A2, ADM, ATP6V0A2, FGFR2, GPRASP3, H2AC6, ECPAS, CLK4, CAPZB, CHD9, CRYBB1, GTSE1, MYL9, ANKRD36BP2, LAGE3, ZC2HC1C, ATP8B4, CCNH
